Gene list: LJP009 HCC515 24H-sunitinib-10
Species: Homo sapiens
Database: Enrichr library LINCS L1000 Chem Pert
Set type: genes differentially expressed after treatment with a drug or compound
Resource: https://clue.io/

Up-regulated or higher (33):
ANP32E, CHRDL1, ACKR1, NEB, MT1H, CDC20, KIF20A, DUSP5, SULT1C2, AREG, IRS2, RAB4A, MT1E, CRABP2, EREG, PDGFC, EFEMP1, KIF14, CAV1, UBE2S, EGR2, CSRP2, MT1X, TPM1, SORBS1,
TFPI, TFF1, CAV2, FOSL1, MT1HL1, ALCAM, ANXA3, PROM1

Down-regulated or lower (45):
DDX3Y, ESR1, SEC63, KDM5D, EIF1AY, APOA2, FGFR3, MANSC1, TF, TPD52L1, DLK1, EPHX1, SERPINA1, PLBD1, STAB1, FBP1, ALDH1A1, TMOD1, TGFBR3, ENAH, ELP1, MS4A6A, MYC, HP, DDX21,
TXNDC9, EIF4A1, OLFML3, TOMM20, COL1A2, CYP2E1, NOP56, AMBP, KRAS, FOXG1, CFI, ITIH2, ERGIC2, SRSF7, SERPINF1, LEPROT, IL13RA2, MPZL2, RPS4Y1, AHSG
